CTSV
Homo sapiens, CM4AI KOLF21J CRISPRi Gene Perturbation Atlas, Harmonizome

Up-regulated genes (223):
ABCA4 ACAT2 ACOXL ACVRL1 ADAM12 ADAM29 ADIRF ADRA2B AKR1C2 ALG10B ANGPTL6 ANKRD2 AOC1 ARHGEF6 ASGR2 ASTL ATP13A5 BCL9L C1QTNF1 C2orf66 C5AR1 CCDC170 CCDC184 CCL5 CCNA1
CCNB3 CCR6 CEBPG CELA3B CFAP276 CFHR3 CHDH CHIT1 CIST1 CLEC5A CLRN2 CRACR2B CREB1 CRYBG1 CSDC2 CSF1R CSNK2A3 CTAGE15 CTXND2 CWC25 CXorf58 CYC1 CYP3A43 DAPL1 DMRTC1B
DYDC1 DYNLRB2 EBF2 EFCAB9 ELOA2 ERVW-1 EVC2 FAM120A FEZF1 FGFBP1 FKBP10 FMO3 FNDC8 FNDC9 FOXB1 FOXL2 FRMD4B FUT3 FXYD2 FYB2 GABRD GAGE10 GALNT5 GBP3 GFRA3
GGT6 GLOD5 GMCL2 GOLGA6A GOLGA6B GOLGA8M GPR75 GRIN3B GRP GVQW3 GZMM HAO2 HAPLN2 HDC HHIPL2 HPX HSD17B11 HSD17B8 HSPB7 IFT57 IGSF10 IL18 IL37 IL6 IMPG1
IQCN ITGA8 ITM2C ITPKA IZUMO1 JAML KCNF1 KCNJ9 KCNK16 KCTD19 KIF24 KIF4B KLHL33 KLHL42 LARP1 LBHD1 LIMS3 LMO1 LOC114841035 LPAR5 MAB21L1 MAPK9 MSC MTRES1 MUC22
MYBPHL NANOS3 NAPRT NIBAN3 NIPAL4 NLRP1 NRGN NTRK2 NXF2B OR14A2 P2RY2 PASD1 PCDHB4 PCDHB6 PCDHB8 PDC PKD2L1 PKHD1 PKP1 PLAAT2 PLVAP POLR1A PPEF2 PROP1 PRSS21
PRSS22 PRX PTGER1 PTK6 PTPN3 PUS7L RAB6D RAB7B RAET1G RAPSN RDH16 REN RGS11 RHCG RNF103 RPP38 RSAD2 S100G SCML4 SH2D6 SHISA8 SIX2 SLC17A3 SLC25A45 SLC47A1
SLC52A1 SLC6A13 SLC7A4 SMCO3 SNN SNPH SOD3 SOX2 SPECC1 STC1 SUN3 TAFA3 TAGAP TAMALIN TCP11X1 TDO2 TDRD6 TEKT5 TEX46 TGM6 TGM7 TM7SF2 TMEM132D TMEM229A TMEM236
TMEM50B TMPRSS11D TPSD1 TRIM45 TTLL13 TYR UBXN2B UCN UCP3 UGT1A9 ULBP3 UPK1B USP2 VPS29 VPS35L VSIG10L2 WNT5A XCL1 YAE1 ZBTB37 ZNF365 ZNF446 ZNF609
